Ixazomib citrate_A-427
Homo sapiens, Harmonizome dataset Tahoe Therapeutics Tahoe 100M Perturbation Atlas

Ixazomib citrate perturbation in A-427 cell line (Tahoe Therapeutics)

Set type: drug perturbation
Association: gene-drug perturbation associations by differential expression of gene following drug perturbation
Measurement: gene expression by RNA-seq

Increased expression (100):
- HSP90AA1 (heat shock protein 90 alpha family class A member 1)
- HSP90AB1 (heat shock protein 90 alpha family class B member 1)
- FTL (ferritin light chain)
- HSPB1 (heat shock protein family B (small) member 1)
- SLC2A3 (solute carrier family 2 member 3)
- NPM1 (nucleophosmin 1)
- HSPA8 (heat shock protein family A (Hsp70) member 8)
- HSPD1 (heat shock protein family D (Hsp60) member 1)
- HSPA1A (heat shock protein family A (Hsp70) member 1A)
- PSME4 (proteasome activator subunit 4)
- FXR1 (FMR1 autosomal homolog 1)
- HNRNPA2B1 (heterogeneous nuclear ribonucleoprotein A2/B1)
- PTGES3 (prostaglandin E synthase 3)
- HSPA4 (heat shock protein family A (Hsp70) member 4)
- KDM3A (lysine demethylase 3A)
- PSMD2 (proteasome 26S subunit ubiquitin receptor, non-ATPase 2)
- DYNC1H1 (dynein cytoplasmic 1 heavy chain 1)
- UBC (ubiquitin C)
- TFG (trafficking from ER to golgi regulator)
- PUM2 (pumilio RNA binding family member 2)
- EIF4A2 (eukaryotic translation initiation factor 4A2)
- HSPH1 (heat shock protein family H (Hsp110) member 1)
- ERRFI1 (ERBB receptor feedback inhibitor 1)
- NCKAP1 (NCK associated protein 1)
- PSMD11 (proteasome 26S subunit, non-ATPase 11)
- HSPA5 (heat shock protein family A (Hsp70) member 5)
- MYL6 (myosin light chain 6)
- PDK4 (pyruvate dehydrogenase kinase 4)
- PPP6R3 (protein phosphatase 6 regulatory subunit 3)
- TNKS (tankyrase)
- ATP2C1 (ATPase secretory pathway Ca2+ transporting 1)
- EEF1G (eukaryotic translation elongation factor 1 gamma)
- AKAP9 (A-kinase anchoring protein 9)
- SQSTM1 (sequestosome 1)
- YBX1 (Y-box binding protein 1)
- PPP2R2A (protein phosphatase 2 regulatory subunit Balpha)
- SPTBN1 (spectrin beta, non-erythrocytic 1)
- PLK2 (polo like kinase 2)
- PCBP2 (poly(rC) binding protein 2)
- SPAG9 (sperm associated antigen 9)
- ARRDC3 (arrestin domain containing 3)
- HUWE1 (HECT, UBA and WWE domain containing E3 ubiquitin protein ligase 1)
- HNRNPU (heterogeneous nuclear ribonucleoprotein U)
- CLTC (clathrin heavy chain)
- CHD1 (chromodomain helicase DNA binding protein 1)
- RAB3GAP1 (RAB3 GTPase activating protein catalytic subunit 1)
- MARCHF6 (membrane associated ring-CH-type finger 6)
- EEF1A1 (eukaryotic translation elongation factor 1 alpha 1)
- BRD2 (bromodomain containing 2)
- SLMAP (sarcolemma associated protein)
- EPRS1 (glutamyl-prolyl-tRNA synthetase 1)
- PHC3 (polyhomeotic homolog 3)
- EEF2 (eukaryotic translation elongation factor 2)
- HELZ (helicase with zinc finger)
- PICALM (phosphatidylinositol binding clathrin assembly protein)
- CSDE1 (cold shock domain containing E1)
- ARL6IP1 (ARL6 interacting reticulophagy regulator 1)
- UBR4 (ubiquitin protein ligase E3 component n-recognin 4)
- TOP2B (DNA topoisomerase II beta)
- GPBP1 (GC-rich promoter binding protein 1)
- CCT5 (chaperonin containing TCP1 subunit 5)
- CKAP5 (cytoskeleton associated protein 5)
- BIRC2 (baculoviral IAP repeat containing 2)
- SFTPA2 (surfactant protein A2)
- RPS2 (ribosomal protein S2)
- RPL14 (ribosomal protein L14)
- NFE2L1 (NFE2 like bZIP transcription factor 1)
- UBE4B (ubiquitination factor E4B)
- KDM6A (lysine demethylase 6A)
- ATP6V1A (ATPase H+ transporting V1 subunit A)
- SERINC1 (serine incorporator 1)
- PPP1R15A (protein phosphatase 1 regulatory subunit 15A)
- UBA6 (ubiquitin like modifier activating enzyme 6)
- HADHA (hydroxyacyl-CoA dehydrogenase trifunctional multienzyme complex subunit alpha)
- LEMD3 (LEM domain containing 3)
- DSCAM (DS cell adhesion molecule)
- USP15 (ubiquitin specific peptidase 15)
- PPP1CB (protein phosphatase 1 catalytic subunit beta)
- CEP70 (centrosomal protein 70)
- EIF2A (eukaryotic translation initiation factor 2A)
- DYRK1A (dual specificity tyrosine phosphorylation regulated kinase 1A)
- NARS1 (asparaginyl-tRNA synthetase 1)
- CDC73 (cell division cycle 73)
- CASC3 (CASC3 exon junction complex subunit)
- SNX13 (sorting nexin 13)
- RAD23B (RAD23 nucleotide excision repair protein B)
- CNOT4 (CCR4-NOT transcription complex subunit 4)
- PJA2 (praja ring finger ubiquitin ligase 2)
- HELB (DNA helicase B)
- H1-0 (H1.0 linker histone)
- RIOK3 (RIO kinase 3)
- TENT2 (terminal nucleotidyltransferase 2)
- NBAS (NBAS subunit of NRZ tethering complex)
- CNBP (CCHC-type zinc finger nucleic acid binding protein)
- EIF4G2 (eukaryotic translation initiation factor 4 gamma 2)
- PSMC6 (proteasome 26S subunit, ATPase 6)
- VEZT (vezatin, adherens junctions transmembrane protein)
- KPNA1 (karyopherin subunit alpha 1)
- AFDN (afadin, adherens junction formation factor)
- UBQLN1 (ubiquilin 1)

Decreased expression (100):
NLGN1, VIM, SEMA3A, TMSB10, PDE4D, PCDH7, ANKRD12, CUBN, SCD, LRRTM4, HMGA2, ROBO2, GAPDH, ALDH1A1, ACTG1, YAP1, MYL12B, NHSL1, DPYD, SMURF2, SEMA3C, SMC4, TENM3, AREG, DLC1,
MMP12, IFIH1, EHBP1, RPL35A, TPT1, PITPNC1, IMMP2L, RASAL2, DST, CCND1, JMJD1C, CELF2, RIMS2, ERBB4, RPLP1, ZNF804A, SERPINB2, DCBLD2, BCHE, HMGA1, CNRIP1, RAB7A, KPNB1, PDGFC, EGR1,
TFPI, AGAP1, CMIP, KCNQ5, TAS2R14, RPS6, BPTF, SRGAP1, USP34, VDAC1, ERO1A, MTAP, CCN2, SLC38A2, EIF4G3, NEBL, GNAS, RABGAP1L, VTI1A, DTNA, NR5A2, RPL9, PTMA, TUBA1B, RPS19,
TMEM41B, MSRB3, MYL12A, S100A10, TMEM123, NFAT5, ERC1, RPS23, RPS24, ERBIN, CLDN1, SYT1, MACF1, MKI67, CUX1, BIRC3, L3MBTL4, R3HDM2, ANKS1B, CCSER1, EDARADD, ANKRD28, YBX3, LPP, DEK
